Silenced gene: TICRR
Species: Homo sapiens
Database: CM4AI KOLF21J CRISPRi Gene Perturbation Atlas, Harmonizome

Up-regulated genes (466):
AATF, ABCD1, ABLIM2, ACBD4, ACTC1, ADAMTS17, ADGRB2, ADGRE2, AGAP4, AHNAK, AIP, AJAP1, AK5, ALAS2, ALX1, AMDHD2, ANKRD34B, AOAH, AOX1, ARAP1, ARHGAP27, ARHGEF3, ARL6, ARL6IP1, AS3MT,
ASB7, ASL, ATG16L1, ATG2A, ATP2C2, AXIN2, BAP1, BCL3, BCL6B, BEX5, BMAL1, BOLA2B, BPNT2, BTBD6, BTG3, C19orf81, C1orf159, C1orf167, C1orf94, C8orf58, CAMSAP3, CAPN2, CAPRIN1, CAPZB, CASP2,
CASQ1, CCDC22, CCDC33, CCDC51, CCDC9, CCM2, CCR9, CD44, CDC42BPA, CDIPT, CDKN2AIP, CDNF, CDYL2, CEBPG, CENPB, CENPM, CEP44, CEP85L, CFAP46, CFTR, CHKB, CHRAC1, CHRNE, CHST10, CHST6,
CHST7, CKAP2L, CLK3, CLSPN, CMTM2, CMYA5, CNNM4, CNOT3, CNR1, COCH, COG5, COG8, COL24A1, COL6A2, COQ10B, COQ4, CPAP, CREB3L1, CRELD1, CRLF2, CRTC1, CRY2, CSRNP3, CTBS, CTDP1,
CUBN, CUL9, CWC25, DCAF11, DDX25, DENND1B, DENND2C, DGKZ, DHRS13, DLL4, DMAP1, DMGDH, DMPK, DNAAF2, DNAJB12, DNAJB5, DNAJC11, DNAJC6, DOCK2, DOLPP1, DOP1A, DRC11, DTD2, DUSP19, DVL3,
EFNA1, ELF3, EMC2, EMP3, EPDR1, EPOR, ERO1B, ERV3-1-ZNF117, F2RL1, FAAP100, FAM110C, FAM171A2, FBN1, FBRS, FBXL18, FBXO3, FBXW4, FGF1, FLII, FOXD3, FRAT2, FUT2, FYRD1, FYTTD1, GALNT10,
GAN, GDF5, GEN1, GFOD1, GIPR, GKAP1, GNG3, GNPAT, GNS, GPN1, GPR155, GPR161, GPR83, GPS2, GPSM3, GRIK3, GRINA, GRM7, GSDMD, GTPBP10, HACD1, HAS2, HDAC6, HEMK2, HERC2,
HGF, HLA-DOA, HMOX2, HP1BP3, HRK, HSCB, HSD17B6, HUNK, HVCN1, HYAL1, IDI1, IFT27, IGFLR1, INPP5A, INPP5D, INSYN2A, IQCE, IRAK4, ITGB4, ITM2A, JADE3, JAKMIP1, JAZF1, KANSL1L, KATNIP,
KBTBD6, KCNB2, KCNC3, KCNK13, KCNK17, KDM3A, KDM5C, KIF5A, KLHDC4, KLHL12, KNL1, KREMEN1, L3HYPDH, LGI4, LIN54, LIN7A, LMTK1, LOC122455342, LPCAT4, LRIF1, MAP2K7, MAP3K1, MAST3, MATK, MBNL2,
ME1, MED23, MED24, MED26, METTL13, METTL21A, MFN2, MID2, MIEF1, MINAR1, MKKS, MKX, MMP24, MOCS2, MROH1, MSANTD1, MSANTD2, MSI1, MSR1, MT1M, MUC16, MVK, MX1, MYBL1, MYO9B,
MYOCD, NCKAP5, NEK10, NETO2, NGLY1, NIBAN2, NIT1, NNAT, NOP16, NT5DC3, NUP85, NXT2, OGG1, OXTR, PAQR7, PAXIP1, PCDH10, PCDHGA6, PCDHGA8, PCMTD2, PCOLCE, PCSK7, PDCD4, PDE12, PDE8B,
PDLIM2, PFKFB1, PGAP4, PHEX, PHF11, PHKG2, PIP4K2C, PITPNM1, PKP2, PLD6, PLEKHF2, PLEKHG1, PNPLA2, PNPLA6, PPARD, PPM1B, PPM1D, PPP1R12C, PPP1R18, PPP2R5D, PRELID3A, PREP, PRKAB1, PRKCH, PRMT8,
PROKR1, PROSER3, PRRG2, PUM3, PXDNL, PYCR3, QPCTL, RAB11FIP2, RAB20, RAB43, RACGAP1, RAD9A, RAPGEF3, RAPH1, RARG, RASGEF1B, RASSF1, RASSF3, RASSF9, RBBP5, RBM10, RDH10, REC114, REEP4, REXO1,
RHBDF2, RIC8A, RIMKLA, RITA1, RMC1, RNF135, RNF149, RNF214, RNF26, RPP38, RRN3, RRP9, RXRB, RYR1, SCAF1, SCLT1, SCP2, SETD6, SGMS2, SH2B2, SH3BGRL2, SHCBP1, SKIL, SLC13A4, SLC22A24,
SLC25A23, SLC27A6, SLC29A3, SLC30A5, SLC35E1, SLC41A2, SLC44A3, SLC47A1, SLC52A2, SLC8A1, SLC9A5, SLCO1A2, SLCO5A1, SLCO6A1, SMIM47, SMN2, SMO, SMOC1, SMYD5, SNAI2, SNCAIP, SNTB2, SNX16, SPDYE21, SPDYE3,
SPESP1, SPRTN, SPRY4, SRPX, SRRM5, SRSF12, ST7, STARD8, STAT2, STS, STUB1, SWAP70, SYDE2, SYT9, TATDN2, TCAF1, TEKTIP1, TFAP4, TFPT, THADA, THAP2, THNSL2, TIPE3, TLCD3A, TMEFF2,
TMEM186, TMUB2, TNFAIP2, TOM1L2, TONSL, TP53I13, TRIM25, TRIM8, TRUB2, TSGA10, TSPAN7, TSPYL5, TTC23L, TUBA4B, TUBB4A, TXK, U2AF1L4, UAP1, UBA5, UBR1, UEVLD, UNC50, UNC80, USF1, UTP18,
UTP23, VASH2, VLDLR, VPS11, VPS37B, VWA8, WASHC4, WIPI1, WSCD1, XKR5, YIF1B, ZBTB26, ZDHHC14, ZFAND2A, ZFAND2B, ZFP69, ZHX3, ZKSCAN3, ZMAT1, ZNF136, ZNF14, ZNF211, ZNF234, ZNF26, ZNF337,
ZNF407, ZNF417, ZNF425, ZNF513, ZNF576, ZNF613, ZNF622, ZNF644, ZNF664, ZNF697, ZNF699, ZNF785, ZNF852, ZNFX1, ZSCAN25, ZSWIM3
